Organism: Homo sapiens
Source: Harmonizome dataset LINCS L1000 CMAP Signatures of Differentially Expressed Genes for Small Molecules
Set type: small molecule perturbation
Association: gene-small molecule associations by differential expression of gene following small molecule perturbation
Measurement: gene expression by L1000 assay

Increased expression (111):
- ENO2 (enolase 2)
- RALB (RAS like proto-oncogene B)
- ITPR3 (inositol 1,4,5-trisphosphate receptor type 3)
- EGR1 (early growth response 1)
- IER2 (immediate early response 2)
- MT1M (metallothionein 1M)
- MT1G (metallothionein 1G)
- HBEGF (heparin binding EGF like growth factor)
- SAT1 (spermidine/spermine N1-acetyltransferase 1)
- HPGD (15-hydroxyprostaglandin dehydrogenase)
- TFPI (tissue factor pathway inhibitor)
- S100A11 (S100 calcium binding protein A11)
- ATF3 (activating transcription factor 3)
- LDLR (low density lipoprotein receptor)
- LRP10 (LDL receptor related protein 10)
- SFN (stratifin)
- SERPINE1 (serpin family E member 1)
- CADM1 (cell adhesion molecule 1)
- CXCL8 (C-X-C motif chemokine ligand 8)
- MT1F (metallothionein 1F)
- IER3 (immediate early response 3)
- ANXA3 (annexin A3)
- SLC2A1 (solute carrier family 2 member 1)
- G0S2 (G0/G1 switch 2)
- CAVIN1 (caveolae associated protein 1)
- NIBAN1 (niban apoptosis regulator 1)
- F2RL1 (F2R like trypsin receptor 1)
- PEA15 (proliferation and apoptosis adaptor protein 15)
- PHLDA2 (pleckstrin homology like domain family A member 2)
- PLAU (plasminogen activator, urokinase)
- GEM (GTP binding protein overexpressed in skeletal muscle)
- FRMD4B (FERM domain containing 4B)
- STX3 (syntaxin 3)
- TM4SF1 (transmembrane 4 L six family member 1)
- EMP3 (epithelial membrane protein 3 (MAM blood group))
- MAP1B (microtubule associated protein 1B)
- S100A6 (S100 calcium binding protein A6)
- MICALL1 (MICAL like 1)
- INHBA (inhibin subunit beta A)
- TUBB2A (tubulin beta 2A class IIa)
- CCN1 (cellular communication network factor 1)
- INPP1 (inositol polyphosphate-1-phosphatase)
- HMGCS1 (3-hydroxy-3-methylglutaryl-CoA synthase 1)
- PHLDA1 (pleckstrin homology like domain family A member 1)
- S100A9 (S100 calcium binding protein A9)
- CHMP2B (charged multivesicular body protein 2B)
- SPRR3 (small proline rich protein 3)
- TACSTD2 (tumor associated calcium signal transducer 2)
- PRNP (prion protein (Kanno blood group))
- TIMP3 (TIMP metallopeptidase inhibitor 3)
- RND3 (Rho family GTPase 3)
- DUSP6 (dual specificity phosphatase 6)
- PTHLH (parathyroid hormone like hormone)
- ELK3 (ETS transcription factor ELK3)
- MT1HL1 (metallothionein 1H like 1)
- CASP7 (caspase 7)
- ARHGEF2 (Rho/Rac guanine nucleotide exchange factor 2)
- GUCY1A1 (guanylate cyclase 1 soluble subunit alpha 1)
- TOMM34 (translocase of outer mitochondrial membrane 34)
- MCL1 (MCL1 apoptosis regulator, BCL2 family member)
- SERPINB3 (serpin family B member 3)
- SLC75A1 (solute carrier family 75 member 1)
- BAZ1A (bromodomain adjacent to zinc finger domain 1A)
- PSMD2 (proteasome 26S subunit ubiquitin receptor, non-ATPase 2)
- S100A2 (S100 calcium binding protein A2)
- PLOD2 (procollagen-lysine,2-oxoglutarate 5-dioxygenase 2)
- IL4R (interleukin 4 receptor)
- KDM6B (lysine demethylase 6B)
- PALLD (palladin, cytoskeletal associated protein)
- CD9 (CD9 molecule)
- SYNJ2 (synaptojanin 2)
- AREG (amphiregulin)
- SMURF2 (SMAD specific E3 ubiquitin protein ligase 2)
- BICD2 (BICD cargo adaptor 2)
- UAP1 (UDP-N-acetylglucosamine pyrophosphorylase 1)
- ZFP36L1 (ZFP36 like 1 zinc finger CCCH-type)
- KRT6A (keratin 6A)
- MAFF (MAF bZIP transcription factor F)
- FOSL1 (FOS like 1, AP-1 transcription factor subunit)
- NDRG1 (N-myc downstream regulated 1)
- BCL2A1 (BCL2 related protein A1)
- SLC2A3 (solute carrier family 2 member 3)
- ITGA5 (integrin subunit alpha 5)
- EPN2 (epsin 2)
- SPRR1B (small proline rich protein 1B)
- KRT5 (keratin 5)
- TNFRSF12A (TNF receptor superfamily member 12A)
- ICAM1 (intercellular adhesion molecule 1)
- PANX1 (pannexin 1)
- UPP1 (uridine phosphorylase 1)
- MAP2K3 (mitogen-activated protein kinase kinase 3)
- GRB10 (growth factor receptor bound protein 10)
- CLEC5A (C-type lectin domain containing 5A)
- LAMC2 (laminin subunit gamma 2)
- SOX4 (SRY-box transcription factor 4)
- PLEK2 (pleckstrin 2)
- NT5E (5'-nucleotidase ecto)
- RAB22A (RAB22A, member RAS oncogene family)
- KLF6 (KLF transcription factor 6)
- BTG3 (BTG anti-proliferation factor 3)
- ARAP2 (ArfGAP with RhoGAP domain, ankyrin repeat and PH domain 2)
- ADAM9 (ADAM metallopeptidase domain 9)
- SLC20A1 (solute carrier family 20 member 1)
- CHI3L1 (chitinase 3 like 1)
- DUSP5 (dual specificity phosphatase 5)
- BTG2 (BTG anti-proliferation factor 2)
- 1060P11.3
- CLEC2B (C-type lectin domain family 2 member B)
- TRIB1 (tribbles pseudokinase 1)
- JUNB (JunB proto-oncogene, AP-1 transcription factor subunit)
- CHIC2 (cysteine rich hydrophobic domain 2)

Decreased expression (46):
- ADA2 (adenosine deaminase 2)
- ADGRG2 (adhesion G protein-coupled receptor G2)
- AKAP7 (A-kinase anchoring protein 7)
- AKR1C3 (aldo-keto reductase family 1 member C3)
- B3GNT1
- CEBPA (CCAAT enhancer binding protein alpha)
- CFB (complement factor B)
- CHN2 (chimerin 2)
- CPS1 (carbamoyl-phosphate synthase 1)
- CYP1B1 (cytochrome P450 family 1 subfamily B member 1)
- EHD3 (EH domain containing 3)
- ENPP2 (ectonucleotide pyrophosphatase/phosphodiesterase 2)
- ERBB2 (erb-b2 receptor tyrosine kinase 2)
- GATM (glycine amidinotransferase)
- GJA1 (gap junction protein alpha 1)
- GPRC5B (G protein-coupled receptor class C group 5 member B)
- HMGN3 (high mobility group nucleosomal binding domain 3)
- IFITM1 (interferon induced transmembrane protein 1)
- IGFBP2 (insulin like growth factor binding protein 2)
- IGHD (immunoglobulin heavy constant delta)
- LGALS3BP (galectin 3 binding protein)
- LGR4 (leucine rich repeat containing G protein-coupled receptor 4)
- LGR5 (leucine rich repeat containing G protein-coupled receptor 5)
- NID2 (nidogen 2)
- PAPSS2 (3'-phosphoadenosine 5'-phosphosulfate synthase 2)
- PCSK1 (proprotein convertase subtilisin/kexin type 1)
- PDZK1 (PDZ domain containing 1)
- PIK3R1 (phosphoinositide-3-kinase regulatory subunit 1)
- PNMA2 (PNMA family member 2)
- POU2AF1 (POU class 2 homeobox associating factor 1)
- PPFIBP2 (PPFIB scaffold protein 2)
- PRKACB (protein kinase cAMP-activated catalytic subunit beta)
- PSIP1 (PC4 and SRSF1 interacting protein 1)
- PTGDS (prostaglandin D2 synthase)
- PYCARD (PYD and CARD domain containing)
- RETREG1 (reticulophagy regulator 1)
- SERPINA1 (serpin family A member 1)
- SLC1A1 (solute carrier family 1 member 1)
- SLC3A1 (solute carrier family 3 member 1)
- SORBS3 (sorbin and SH3 domain containing 3)
- SOX11 (SRY-box transcription factor 11)
- STAT1 (signal transducer and activator of transcription 1)
- SYBU (syntabulin)
- TARBP1 (tRNA guanosine 2 -O-methyltransferase TARBP1)
- TLR4 (toll like receptor 4)
- TSPAN8 (tetraspanin 8)

Gene set: BRD-K77987382_-666_HEPG2_6.0_h_10.0_um
